Organism: Homo sapiens
Source: KnockTF
Method: differential expression after knockdown or knockout of a transcription factor or cofactor; direction is not given

Most changed genes, in the source's order (500):
CMPK2, IFIT3, OAS2, PSMB8, PSMB9, IFI44L, TRIM22, LAMP3, IFIT2, RTP4, SAMD9, XAF1, MX2, IFIT1, UBE2L6, HERC5, IFI44, IFI27, USP18, NMI, DDX60, TAP1, BATF2, BST2, OAS1,
OASL, SHFL, PARP12, CCL5, ISG20, RSAD2, TRANK1, PARP9, IFITM1, IFI35, SP110, OAS3, DDX60L, IRF7, SAMHD1, IFIT5, MX1, GBP3, GBP1, NLRC5, TRIM21, LGALS3BP, HLA-B, IFIH1, ISG15,
GMPR, ZNFX1, DTX3L, RIGI, TAP2, CEACAM6, S100P, GIMAP2, HCP5, STAT1, APOL3, HLA-C, TDRD7, PLSCR1, TMEM140, PNPT1, TNFSF10, HERC6, MLKL, PARP14, IRF1, IL20, HLA-A, IFITM3, SP100,
CCR1, IFITM2, OPTN, SLC39A7, IFNB1, KLF4, MDK, HLA-F, FAS, ELOVL7, KLHDC7B, HLA-J, MVP, SECTM1, STT3A, HLA-G, ITM2A, MOV10, ERRFI1, EIF2AK2, LAP3, TRIM56, LYRM1, ADAR, MYD88,
CARINH, ABCD1, NELL2, CASP7, PSENEN, PLEKHA4, HSH2D, BTN3A2, MME, RUNDC3B, RNF149, ERP27, ADAM2, LGALS9, MASTL, TRIM38, RBM43, TRIM25, PSMB10, PML, ZC3HAV1, PMAIP1, TRIM14, POLQ, IRF2,
CSTA, KLF6, AHCY, HLA-E, TAPBPL, PLAT, KRTAP4-9, PRDX5, C2orf76, APOL1, RFPL2, WHAMM, IMMP1L, CDK18, COXFA4L3, AGR3, NTN4, SPATS2L, SAMD9L, ADM, STRN4, TRAPPC5, CXCL16, NEURL1B, TRIM26,
PHF11, TMEM117, ADPRS, H3C6, UPK3A, MT2A, TRIM69, STARD4, IGFBP3, LIMA1, ARNT2, TRIM5, MYLIP, EMILIN3, RPL39L, ATRX, MGMT, TMEM120A, EIF3L, ZNF618, TIMP2, TNFAIP3, EIF4EBP1, ARL1, EEF2,
TRIM47, PKD2, CXCL10, N4BP1, KIF12, DNAJC17, PTPMT1, RRAGB, GCHFR, ZCCHC2, SNX8, SPRR1B, MS4A5, CA2, KRT16, NBEA, GRINA, EGR3, DCP1A, PAPSS2, EOMES, A1BG, DUSP5, TPD52L1, NIPSNAP3A,
LIF, ALDH6A1, FBXO6, OR14J1, CFAP57, SHISA2, RPPH1, UBE2M, EIF5A, PFKM, FBP1, PCGF5, RNF213, FBXL9P, CASKIN2, TRUB2, PITPNB, FAHD1, PARP10, GSTZ1, CEACAM5, HSF2BP, PCYOX1, CFAP206, OGFR,
ZNF256, ESPL1, ZFYVE26, HINT3, NDP, FOLR1, FUT8, ALDH5A1, CCL22, AP1S1, APH1B, LIAS, ZNF296, TP53INP2, KRT10-AS1, CXCL11, SHISA5, MYPOP, RPN1, MED15, LSR, BTN1A1, PCSK2, FAR2, SNRNP40,
INPP5E, SNF8, SOX9, TMEM160, TMEM268, CDR2L, ELF4, PRM3, CES1P1, C4orf46, IFI6, C3orf52, PUDP, FAM193A, ULK1, CHRNG, ZNHIT1, RNF19B, TSPAN1, NSMCE1, SLC12A7, DAD1, ZFAND1, CLEC11A, STMN3,
MELK, BIRC7, GBP2, SLC39A10, TM7SF2, MSL2, ADD3, SGPP2, IL15, TNNI3K, PATL1, B2M, KBTBD8, HSD17B8, JAG2, POLR1G, SCARNA17, IRF9, HDX, CCR3, GEMIN5, C14orf132, EPHX4, UCA1, PARM1,
AIDA, CUTA, LYPD6, CAPN2, HNRNPA1, ITGAE, BAX, ICAM3, LXN, CALR3, CDC25B, RIT1, DEFB132, ST20-AS1, DPY19L3, RPTOR, RGS22, KLHL28, FOXD1, CCDC83, SLC2A10, SLC25A15, ACO1, TGFBI, MAPK7,
BRAF, HSBP1, CEBPE, CLIC4, REXO1, PRDM12, COBL, CARD6, CEP72, CCDC137, IRX5, MAP7D1, RALGDS, DSG2, GRHL3, PTTG2, CKB, ZNF526, NMB, AREG, AOX1, CLSTN1, H4C11, RAD51AP1, ODAD1,
HAPLN1, IL10RB, ERI3, MPND, GOLGA1, GTPBP2, GJA1, BSG, PRKD2, CAPG, CALML5, SPIN4, TCF19, ATP8B1, TMEM86B, HES4, ARPC4, ZNF792, TM4SF1, OSTC, MRPL45, AXIN1, CEACAM1, TMEM45A, DHPS,
BAZ1A, EMX1, POC1B, PHGDH, NAMPT, RAD9A, SUMF2, IL15RA, GLUD1, HLA-DPA1, ITGA3, RBCK1, MAP4K3, FANK1, SOD2, MYO5C, EPDR1, MT1H, KCNE4, ELP2, STAT6, CERK, SLC4A3, B4GALT5, FATE1,
FEM1C, GON7, DENND4B, CRNDE, ATP6V0D1, FAM107A, ATP6V1C1, CHUK, EMP3, METAP2, PHF2P1, THOC6, LRP8, MATCAP2, KLF11, SOD3, FFAR2, PLEKHA7, WHRN, EPHB6, FOXJ3, PNPLA4, NFE2L3, CST9L, AFG3L1P,
KRT33A, CLDN23, TOMM22, MOSPD1, TUBB2A, CLCN6, MRPL54, SUSD6, H2AC8, PFDN5, SRSF6, SUSD4, FBLL1, OR51B2, RAVER1, RPUSD4, SLC33A2, SLC15A3, H4C8, KLHL5, PIGH, UFSP1, GHITM, SEMA4D, CELSR2,
SLC25A28, NAPA, UHRF2, MTCP1, C1orf53, NPM3, ABHD15, UQCRC1, TUBGCP3, MAP3K12, DNAJA1, LDAF1, TRIP6, S100A4, TIMM13, ENPP4, ATXN1L, APRT, FAM168A, ZNF484, TOMM20, GPR87, PLEKHO1, VANGL1, ATP6AP1,
STX17, CCDC92, BLCAP, HMCN1, PGBDF, SUOX, ASCL3, NUP98, PLIN2, FMC1, KLF7, C1orf226, HOXC4, RGS2, BHLHE40, STEAP3, FLNA, OPRD1, DKFZp434J0226, C20orf96, NEMP1, NDUFS2, OR8B8, LRRC20, SYNGR3

Perturbed factor: TEL2 (DataSet_03_268)
